# CA3 Hippocampal Region Changed Genes PMID15084669

Organism: Mus musculus
Source: Enrichr library HDSigDB Mouse 2021
Set type: gene signatures collected for Huntington's disease research
Resource: https://www.hdinhd.org/

Genes (52):
Prkca, Acta2, Bok, Cacna1a, Nrep, Msx1, Sult1e1, Cbx1, Prkcd, Gdi1, Cpne6, Ly6e, Nefl, Snap91, Frzb, Chgb, Ttr, Atp2a2, Elavl2, Lpl, Mobp, Gorasp2, Neurod6, Rab3ip, Tgfb2,
Ywhah, Ccnd2, Nell2, Cadps, Npy2r, Ngef, Cldn11, Dlat, Socs2, Gpc1, Klk8, Slc31a1, Kit, Kcnj9, Kl, Pfkp, Myo5b, Sms, Marcks, Enpp2, Lbp, Bex1, Spock1, Ap2a2, Sh3gl2,
Sgk1, Ak4

Study: PMID:15084669
